Gene list: BRD-K36737713_AG 957_HCC515_24.0_h_10.0_um
Species: Homo sapiens
Database: Harmonizome dataset LINCS L1000 CMAP Signatures of Differentially Expressed Genes for Small Molecules
Set type: small molecule perturbation
Association: gene-small molecule associations by differential expression of gene following small molecule perturbation
Measurement: gene expression by L1000 assay

Increased expression (83):
1060P11.3, ABCG2, ABHD4, AKR1B10, AKR1C1, AKR1C2, AKR1C3, ALAS1, ALDH3A1, ANPEP, BAG3, BLVRB, CBR1, CBR3, CCR1, CD9, CES1, CST1, CTSL, CXCL14, CXCL8, CYP1B1, DST, EPB41L3, FABP4,
FCER1G, FCGR3B, FOSL1, FTH1, G6PD, GALC, GCLC, GCLM, GLA, GLRX, GPC1, GPX2, GUSBP11, HMOX1, HSPA6, IGHM, IGKC, IGKV1-5, IGKV4-1, IGL, IGLJ3, IGLV2-23, IGLV3-19, IKZF1, JMJD6,
KYNU, LTF, ME1, MIR22HG, MLLT11, MMP3, NAMPT, NEBL, NEFL, NQO1, NQO2, PGD, PHLDA1, PHLDA2, PIR, PLPP3, PRNP, RAB9A, RAP1GAP, RGCC, SAT1, SFN, SLC7A11, SPP1, SPRY2,
SQSTM1, SRGN, STX1A, TXN, TXNRD1, UCHL1, UGDH, UPP1

Decreased expression (73):
AGT, RBP1, LOC100505650, CXCL2, MCM4, NNMT, GLS, ASCL1, MAP4K4, LAPTM4B, SOX11, TIMP3, ADAMTS1, PIK3C2B, SPTBN1, TLE4, C3, SPARC, TPM1, TNFSF10, NTM, PTGIS, DHFR, IGFBP3, VCAN,
DDIT4, APOA1, NREP, FGFR3, TYMS, TYRP1, DMD, CLDN18, TSC22D3, BICC1, ERGIC2, LOX, DTX4, H1-0, KHDRBS3, CRIP1, SPINK1, CRIP2, LGALS3BP, CALD1, LY6E, THY1, PTP4A3, H1-10, GATM,
PEG10, TRIM22, DKK3, PNMA2, IGFBP5, EIF5A, CFB, PRKCZ, IGFBP7, SCGB2A1, CLDN1, SCEL, IFITM1, TMEM45A, ALCAM, PPFIBP1, PHGDH, GBP1, TNS3, SOX4, COL4A2, DPYSL2, COL4A1
